Silenced gene: TRAPPC1
Species: Homo sapiens
Database: CM4AI KOLF21J CRISPRi Gene Perturbation Atlas, Harmonizome

Up-regulated genes (269):
ACOT12, ACP1, ACP3, ACP4, ADAM10, AGBL4, AJM1, AKR1B1, ALG13, AMBP, AMY2B, ANAPC2, ANKS4B, ANXA10, APCDD1, APOBEC2, APOBEC3G, ARMC12, ARRDC3, ART3, ASB2, ATP6V1G2, B3GNT9, B4GALT3, BHMT,
BHMT2, BNC1, BRINP3, BTBD18, C11orf87, C1orf116, C1orf74, C2CD2L, C4orf50, C8orf58, CA3, CAAP1, CACNG3, CAMLG, CARD9, CATSPERZ, CBX8, CCDC183, CCDC38, CCL27, CCR6, CD5, CD79B, CDC42EP5, CDKL4,
CES3, CFAP47, CIART, CLCF1, CLDN18, CLDN23, CLIC2, CMPK2, COLEC10, CORO6, COX7B2, CR2, CYP27B1, CYP2A13, DAZL, DCAF4L1, DDX1, DDX3X, DERL3, DGKG, DIPK1C, DMTN, DPF3, DUSP28, EFHC1,
EGFLAM, EGR2, EIF2B3, ELF4, EPHA5, EPN3, ERVFRD-1, F10, F11, F2RL2, F7, FAM133A, FAM222A, FAM81B, FBXO39, FERRY3, FNDC9, G6PC1, GALNTL6, GARIN1A, GDPGP1, GIPC2, GLT8D1, GNG13, GOLGA6D,
GOLGA6L4, GPC4, GPNMB, GPR55, GSTT2B, H2BW2, HAS1, HHATL, HHIPL1, HIGD1B, HORMAD1, HSD17B2, IFFO1, IFI16, IGIP, IKBKE, IL17REL, IL1R1, INSL6, ITK, ITPK1, KCNA3, KCNA7, KCNE4, KCNIP2,
KCNJ9, KL, KLC2, KLHL31, KLHL34, KLK5, KRIT1, LEKR1, LGR5, LMBR1L, LPA, LRRC43, LRRC66, LSAMP, LTB, LTBP2, LURAP1L, LYG1, LYG2, MAGEC3, MEIS2, MESP1, MIEF2, MKX, MMP19,
MMP20, MOGAT1, MORN3, MXD3, MZT1, NCR3LG1, NDST4, NLRC3, NOTCH2, NOTCH4, NPIPA7, NPIPB9, NPY, NT5C1A, OLFML1, OPRL1, OR2AG1, OR2F1, OTP, PATL2, PCDHA11, PCDHA6, PCDHB11, PCDHGA12, PDE11A,
PDE6C, PGLYRP1, PHGR1, PLA2G6, PLIN4, PLN, PMEPA1, PNMA8C, PNMT, PPARGC1A, PPP1R13B, PPP1R14C, PRDM16, PRH1-TAS2R14, PRR20G, PRSS53, PSCA, PTX3, QDPR, RAB24, RANBP3L, RAPSN, RFC5, RGL4, RGPD1,
RGPD4, RGS22, RIBC1, RIPK4, RNF128, RPS25, RUNX3, S100A14, S100A3, SCARF1, SCRG1, SDR42E2, SEC14L6, SEMA3G, SGSH, SH2D3A, SH3TC2, SIAE, SLA, SLC14A1, SLC16A13, SLC3A2, SLC44A4, SLC52A1, SLC5A10,
SMIM47, SND1, SNPH, SP4, SPACDR, SPAM1, SRGN, SRP19, SUMO4, SUSD2, SYNM, SYTL4, TAGLN, TAMALIN, TBC1D26, TBC1D9, TEDC1, TGFB3, THTPA, TICAM1, TIFA, TM6SF2, TMC3, TMEM204, TRHR,
TRIM67, TROAP, TRPC5OS, TRPM5, TTC3, TTF1, TTLL2, TUBGCP6, USP9X, VWA3A, WDR31, XRCC6, ZBTB16, ZBTB8A, ZNF224, ZNF404, ZNF436, ZNF843, ZSWIM1
